Organism: Mus musculus (genes given as human orthologs)
Source: Harmonizome dataset GEO Signatures of Differentially Expressed Genes for Gene Perturbations
Set type: gene perturbation
Association: gene-gene associations by differential expression of gene A following perturbation of gene B
Measurement: gene expression by microarray

Increased expression (256):
ABCA5, ABCD2, ABLIM1, ACADM, ACY3, ADAM8, ADAP2, ADGRE1, ADTRP, AFAP1L2, ALDH1L2, ALDH3B1, ALDH6A1, AMFR, ANGPT1, ANKDD1B, ANKH, ANKRD33B, AOC3, APBB1, APOBEC1, AQP1, ARHGEF19, ARHGEF9, ARRDC4,
ASB11, ASGR2, ASIP, ASPN, ATP5F1C, BACE2, BCO2, BFSP2, BLVRB, BRAT1, CA13, CA6, CALB1, CASP4, CBR3, CCDC85A, CCL13, CCRL2, CDC42SE1, CDH1, CDH9, CDHR3, CDKN2B, CEP19, CHRNA2,
CIAO2B, CLCN1, CLEC11A, CLIP4, CNPY1, COTL1, COX4I1, CRABP2, CRIP1, CRYL1, CSAD, CSRP2, CTH, CTHRC1, CX3CL1, CXCL10, DDIT4L, DDOST, DDX41, DECR1, DHRS7, DMXL2, DNAH7, DYSF, DYTN,
E2F5, ECM1, EDIL3, EEF1A1, EEFSEC, EFEMP1, EGR1, ELOVL7, EMB, ENPP4, EPHB6, EXOSC5, FAM229B, FETUB, FMOD, FNBP1, FSD1, G6PC3, GALNT9, GAS2, GEM, GPR33, GUCY2C, H3C1, HAL,
HAS2, HEBP2, HGF, HMGCLL1, HOXB6, HS1BP3, HTR4, IFI35, IFI44, IFIT1B, IFT122, IGDCC3, IGFBP4, IGSF10, IL13RA1, IL18RAP, IL1R1, IL33R, IL6R, IL7, ISG20, JAG2, KCNA2, KCNG4, KCTD14,
KDM7A, KHDRBS3, KYAT3, LAMA2, LBP, LGALS9B, LGI3, LRRC4C, LRRCC1, LSAMP, LXN, LYNX1, MAD2L1, MANBA, MEIG1, MIMS2, MLH3, MME, MMP9, MRC2, MS4A3, MYO1B, MYOC, NARF, NAT9,
NAXE, NDN, NETO2, NEUROD4, NFKBIE, NMU, NOP14, NQO1, NUDT18, NUDT5, OR4D1, OR51S1, OR8J3, OSR1, OTOR, OTX2, PCBP3, PCK2, PCSK5, PENK, PERP, PFN1, PGS1, PINK1, PLA2G7,
PLAT, PLEKHG4, PLP1, POSTN, PPP2CA, PRAP1, PRSS16, PRUNE2, PSME1, PTN, RAB19, RAB3IL1, RACGAP1, RANGRF, REC8, RHBG, RIPK3, RPL8, RRAD, RRAS, RTF2, RTN4RL2, S100A16, S1PR3, SAMD9L,
SAR1B, SBK2, SERPINB1, SESN1, SFRP2, SHISA7, SLC16A4, SLC18B1, SLC2A9, SLC43A3, SLC46A1, SLC5A7, SLC7A11, SNX32, SOST, SPOCK2, ST13, STAB1, STRA8, SULF2, SULT1C2, SYNM, SYNPO2, SYNRG, SYT12,
TCP11L2, TDRD9, TES, TFF2, TGFBI, TGM5, THBS3, TMEM108, TMEM176A, TMEM176B, TMEM53, TRAPPC3L, TRIB3, TRIM42, TRIM5, TRIML1, TRUB1, TXNIP, VGF, VLDLR, VWA5B1, WIPF2, YPEL3, YWHAQ, ZCCHC7,
ZFAND1, ZMYM2, ZNF286A, ZNF518A, ZNF569, ZNF585A

Decreased expression (215):
ZDHHC2, PFKP, FAM20C, ABHD16B, FXYD5, PIP5K1B, CRTAM, CITED1, STC2, PDGFD, GALC, CFAP65, NEDD9, PGGT1B, MCAM, MYMK, NIFK, RASL11B, ARHGAP24, KANK4, OLIG2, TEX15, TFPI, UGT2B7, FGF9,
MTRR, SRC, DSP, EIF4E2, EFNB2, CDH2, SMOC2, RGS2, DUSP3, VSIG10, MGP, AOC2, TMEM45B, GMIP, MFSD2A, DLD, CAP2, POPDC3, EPB41L5, LCORL, RHAG, CD109, SPEM1, PNMA2, UQCR10,
FASN, PPP1R17, COLEC10, OR51B4, MAN1A1, NSA2, EFNA5, PCDHB1, ADGRF5, HPD, LRCH2, SERINC2, GRPEL2, CCN2, TUBA4A, TXK, OR4D11, BAG2, ABCB10, CHMP2B, ZC3H7B, TEC, LAMA5, KCNV2, GPN2,
NLRP3, GPNMB, HCN4, NPY1R, HBS1L, CDH13, SLC24A1, PPL, PKNOX2, SOCS7, FOXC2, OR2AP1, LRWD1, ADM, GARIN1B, TMPRSS7, ECT2L, NAV3, CUL9, RNF128, LHFPL4, IDI1, MSH4, GALNS, SLC1A6,
ZNF449, SEZ6, RALBP1, BEND3, TNNC2, DENND5B, CRIM1, ST6GAL1, GKN1, STOML3, WNT5A, SUSD4, NCAN, SIPA1L2, PRSS41, OR13A1, TENT5D, HTR1A, TNFRSF8, RNF122, OR4D10, BMPER, BAIAP2L1, NKX2-1, RGS12,
HBE1, NT5C1B, PRTG, DKK2, IK, INHBB, NEO1, GDF3, CGNL1, CHST7, FAM135B, LOXL1, COL12A1, SFRP5, RPL18, MSRB2, GASK1A, NME1, ACRBP, SLC6A17, GABBR2, VAV3, SACK1F, TGFB2, TTC9,
SPATA4, NPBWR1, SLC4A1, PREX2, SORT1, GRK6, ASB8, MTHFD2L, LPL, FAM133B, ACBD5, DUSP1, EDN1, TSLP, NAF1, TMEM215, SLFN12L, FLCN, PRICKLE1, UCHL1, ROPN1, KCNK10, PTCHD4, MICU3, SLCO1A2,
UPK3A, ZNF521, TFCP2L1, DMKN, TLL1, RGS4, RNF121, SH3RF2, CD69, WNT2, MOGAT2, CDH15, GK, POFUT4, CBR4, NMRAL1, KCNE3, TAF11, APCDD1, BTBD3, SEMA3C, FLT1, ENDOD1, TERB1, LIPG,
ENPP2, MYRFL, SEH1L, TTC21A, TMEM171, NUDT17, CES5A, MAFF, SHISA6, APCS, MAL, MAPKAP1, HNRNPAB, FAM43A, KDM2B

Gene list: Fbxl10_OE_GDS4788_580_mouse_fibroblast cell line
Study: GDS4788
Link: http://www.ncbi.nlm.nih.gov/geo/query/acc.cgi?acc=GDS4788
